Screen: Cell-essential genes in T84
Species: Homo sapiens
Database: BioGRID ORCS
Description: To identify gene hits at an FDR < 0.05, ORCS estimated FDRs for the CERES Avana dataset using customized gold-standard positive and negative sets of genes. The custom positive set included genes essential in at least 90% of cell lines in both the CERES Avana dataset (PMID:29083409) and the 10 lines included in Bertomeu et al. (PMID:29038160). The custom negative set included genes essential in zero cell lines from one of the two datasets and in <=10% of the other dataset.
Cells: T84 (Colonic Cancer Cell Line)
Setup: Timecourse, 21 Days
Phenotype: cell proliferation
Library: Avana (CRISPRn, knockout, Cas9)
Format: Pool, negative selection
Genes scored: 17670
Analysis: CERES
Hit criterion: Score.2 (FDR) < 0.05
Study: Meyers RM (2017), PMID 29083409

Hits (2082):
EEF2, PSMB3, TXNL4A, BUB3, RACK1, RAN, TBC1D3C, RPL23, PSMB6, PSMD7, SNRPD1, FARSB, SF3A1, SS18L2, ATP6V0C, PSMA3, RRM2, CDC123, YRDC, RPL12, SRSF2, POLR2L, POLR2I, PSMD14, SARS1,
RPS20, SMU1, YARS1, SNRNP200, PSMA1, DPAGT1, EIF2S1, POLR2J, ESPL1, PHF5A, KIF11, CHAF1B, CDK1, VPS25, HNRNPK, NCBP2, CCT3, UTP4, DYNLRB1, DDX49, MASTL, RFC2, LUC7L3, KPNB1, PAFAH1B1,
CDC45, RNPC3, POLR3K, TXN, AIRIM, NIP7, PRELID1, COPS6, RPL11, DONSON, RUVBL1, PSMA6, TOP2A, CENPW, GINS2, RPS11, PDCD2, DBR1, RPL4, RPL7, SNRPE, GUK1, SPC24, PRPF19, PSMB5,
RPL37, SNRPA1, GEMIN5, BUD31, CDC20, VCP, SF1, RRM1, HAUS1, GINS1, WEE1, RPL24, MYC, DDB1, XRCC6, PFDN2, MAK16, RPS6, SNRNP25, POLE2, SNRPF, POLR1C, UTP15, POLR3A, SF3B4,
POLR2A, SBDS, DDX56, INTS3, RPS16, WDR82, SCAP, PPWD1, FAU, ETF1, BRF2, RNGTT, ATP6V1F, DTYMK, THAP1, CDC16, RPL9, CPSF4, CDCA8, ANKLE2, RPL19, SUPT5H, RFC3, CCT4, KARS1,
PDRG1, XPO1, DHX37, EXOSC8, NCAPG, TRNT1, DTL, PCNA, LSM2, RPS29, RCC1, PSMA2, COPA, NHLRC2, POLD3, NARS1, SFPQ, CDK7, SRSF3, SNRPB, EIF3A, TOMM22, RPL27, PSMA7, POLR1A,
TSR1, RPP40, RPS13, DUT, ATP6V1B2, ANAPC11, MAD2L2, ZNHIT2, ALG2, ZMAT2, XAB2, POLR3H, CIAO3, INTS9, RPS9, DNAJC17, PSMB4, POLR2C, WDR43, ATP1A1, MTBP, NSF, SAP30BP, ALDOA, PELP1,
YARS2, EIF2B3, OSGEP, RBM22, SDE2, ZBTB11, INTS11, SOD1, PMPCA, RUVBL2, MED30, CDC27, ACTR2, COPS5, POLR2D, AARS1, CHMP6, RABGGTA, RPL10A, LRR1, HSPE1, PRPF8, CLNS1A, SYS1, POLR2E,
SEC13, MMS22L, SNAPC1, TRRAP, HEATR1, HAUS5, SRSF7, HSPA9, NEDD1, MCM7, UBR4, POLE, YKT6, RPS19, TRMT112, SNAPC5, TIMM10, TAMM41, WDR18, ARL2, PCBP1, UBL5, RPA1, ELP5, RPP21,
SF3A2, CDC23, POP5, RPL18, RPL8, ARMC7, AFG2B, NELFB, PSMG4, LSM8, ZPR1, SNAPC3, URB1, DAD1, NDC80, ELP1, RPS15A, PPP1R2, PUF60, CDT1, MED11, SPOUT1, SEC61A1, RSL24D1, COPB1,
RAD9A, CTCF, DDX54, BIRC5, RABGGTB, FCF1, U2AF1, POLR2B, CDC7, DYNC1I2, RPLP0, EIF3D, LONP1, PSMD6, RPL32, EXOSC4, ELP3, SF3A3, SAE1, ELL, MCM5, PLK1, RPLP2, LYRM4, RPS8,
SRSF1, LTO1, TARS1, NACA, ECT2, ELP6, SNRPD2, PRPF38B, SUPT6H, NUP43, WBP11, TANGO6, SF3B5, MIS18BP1, POLD1, MED8, PGD, IK, RPL7A, DDX41, TRIAP1, SF3B1, USP36, CDC5L, NIFK,
WDR74, PRMT1, TRAPPC3, NOP9, SMC2, EIF4A3, RACGAP1, RPA2, KIF18A, ZMAT5, NUP133, SRBD1, COPG1, RBM8A, LSM7, TIMELESS, CENPK, RPL18A, EIF1AD, PWP2, TAF6, PDCD11, PCBP2, TARDBP, ORC6,
MRPL57, PRC1, HYOU1, DNM2, TMED7, CRNKL1, CHEK1, GSPT1, PRPF31, MRPL33, RPL3, NUP93, SLC39A7, ACTL6A, CPSF1, MARS2, SMG1, PRIM1, DYNC1H1, SAP18, PMF1, SPC25, QARS1, EIF5, RPL23A,
PRPF6, TBC1D3H, IMP4, RBM25, SBNO1, NOP58, CFAP298, PMPCB, SSU72, CENATAC, EXOSC6, LETM1, SNAPC2, DDX55, TAF1C, ALG11, SMN2, NUP85, SF3B3, PSMD4, CTPS1, RPE, NCBP1, MRPL21, RPL38,
NOP56, PAK1IP1, CSNK2B, RRP12, DCLRE1B, MTOR, DHDDS, ADSL, SMARCB1, PAM16, DHX33, PPP1R15B, NOP10, RPS17, MARS1, RNMT, METTL16, GPN2, CAPZB, PSMD3, MTREX, WDR75, RPS3A, PSMA4, MIS18A,
RPAIN, COPB2, PPP4C, PRPF38A, CARS1, RPL13, RPL31, RPS27A, POLR2G, PAXBP1, DHX8, HDAC3, TBCB, MCM3AP, TRAPPC1, SMC4, RPL5, PSMA5, GTF3A, GTF2B, RPN1, RPS25, BMS1, CIAO1, RBM48,
EIF3CL, SRP14, NEDD8, ESF1, POLR2F, FEN1, RPL14, RPS3, EXOSC2, EIF3G, WDR77, ATP6V1G1, PPP1R8, SNW1, RAD51, RPS14, UBE2M, ATP6V0B, EFTUD2, CDK9, RPS24, NOL10, PELO, EIF2B2, WDR12,
BUD23, RAD21, PSMD11, MRPL10, MRPL4, RAE1, CENPN, NAA50, SLC7A6OS, TONSL, EIF4A1, NUP88, RPS28, TICRR, DDX10, U2AF2, SMG6, TUBGCP2, SON, CHAF1A, TOMM20, ANAPC2, POLR1E, FBL, H3C15,
CPSF2, RPL35, ANAPC4, DHX15, RPL17, RPL27A, AURKB, NUDT21, IARS1, NUP205, INTS5, SMG5, THOC7, WDR1, NFS1, PSMB2, RPS18, BCL2L1, DMAP1, SRSF11, MCM2, UBA2, NAA15, SNRPC, ARIH1,
WDR3, EIF3I, ILF2, CCT2, RPF1, PPA2, SNRNP70, TYMS, GMPS, CSTF1, GGPS1, EEF1A1, TEN1, FNTB, PSMD13, ATP6V1A, CMTR1, EPRS1, CDC6, PPP1R12A, PKM, NMD3, SNAP23, AURKA, NMT1,
MDN1, PRPF4, MFAP1, WDR55, KANSL3, GPN1, GEMIN4, COPS4, SNU13, PSMC5, FOXD4, RPS15, COPS3, PCID2, BOP1, KTI12, UBTF, CHORDC1, BUB1B, CENPA, ISCU, NPLOC4, DPH3, BORA, NRF1,
OR4F4, THOC1, NOC4L, CRCP, CTU2, UTP20, POLR3B, RPP30, URI1, MRPS23, SNRNP27, OIP5, XRN2, PHB1, MCM4, TPI1, NLE1, HARS2, PTPN23, TOP3A, SUGT1, ELOB, EARS2, GEMIN6, TRAPPC4,
CPSF3, TUBG1, DR1, MRPS21, ATF4, GTF2E1, MAT2A, NVL, RSL1D1, MRPS11, SEH1L, POLR3F, THOC3, RBM39, PPP1R7, CWC22, NOP16, CKAP5, ATP2A2, ROMO1, NHP2, AHCY, NAE1, RPL36, ZNF407,
PSMD1, AFG3L2, SLU7, GTF2A2, CCNH, NOC3L, THOC5, COPE, DNAJC9, GTF2H4, COASY, RPAP2, VIRMA, RPL26, CHCHD4, UPF2, DDX47, EXOSC3, TERF2, HSPA5, ECD, IPO11, ALG14, MVK, GRWD1,
CTNNBL1, GPN3, PRMT5, CLP1, HMGCS1, RPS2, PABPC1, ACTB, CCNA2, TINF2, CYC1, SMC3, SYMPK, DSN1, ATL2, EXOSC10, ZNF830, PSMC3, SPCS3, KIF23, GARS1, RPN2, SYF2, POLR1H, EBNA1BP2,
UTP11, CAP1, CLTC, GNB1L, ABCE1, UTP3, MRPL15, DCTN5, NOL9, RPS23, HSPD1, TTI1, WDR5, PIK3C3, RMP64, ZNF207, DHPS, PFN1, UPF1, XRCC3, DHFR, USP5, NOL6, PDAP1, TUBGCP5,
TNPO3, URM1, ERCC2, SHQ1, RFT1, EIF3E, PPP1R10, TPX2, IPO9, SNRPG, RPLP1, PRELID3B, RBBP5, CDC37, EIF2B4, RBM28, ARCN1, PFDN6, RPAP1, GINS3, KRR1, SRP72, KRAS, RGPD6, SDHD,
FAM86B1, TAF8, MRPL38, BYSL, FDXR, PPAN, RBM14, AFG2A, RIOK1, ERH, EXOSC5, RRS1, SASS6, METTL14, YJU2, HNRNPU, CHERP, NUF2, VHL, RPSA, RTTN, TRAPPC8, CCDC59, CEP43, PPP1R11,
CHD4, DARS1, ST20-MTHFS, DCTN6, POLR2K, NDC1, RPL15, PPP2CA, TTI2, AQP7, TBCD, MRTO4, KRI1, YEATS2, HAUS6, CSE1L, ISY1, ARGLU1, RARS2, CRKL, IMP3, IPO7, SPCS2, RBBP4, SNUPN,
COPS8, TCP1, PGS1, CMPK1, BANF1, CHMP2A, SPRTN, MRGBP, AHCTF1, CNOT3, MED22, SNIP1, CYCS, RPS12, VARS1, SACM1L, CIAO2B, KLF5, TPR, SF3B2, UFD1, KCMF1, NAPA, RPP14, MRPL43,
CTDP1, TMA16, CDK11A, KAT8, MED17, ACTR6, FARSA, H2BC11, HINFP, POLA2, NUS1, EFL1, TARS2, PSMD12, GPS1, SRP54, PABPN1, NSMCE1, EIF6, DDOST, TEX10, SERBP1, UFM1, MCM6, SRRM1,
KIN, CCDC86, VPS13D, CDIPT, BRIX1, USPL1, GINS4, RBM19, CEBPZ, GRPEL1, SSRP1, LSM3, RIC1, BRF1, MCL1, PI4KA, GBF1, RRP7A, RPA3, COX7C, ILF3, DDX42, HYPK, GNL2, EP400,
MRPL39, TOMM40, HARS1, TUBGCP4, DDX51, INTS4, TPT1, PRPF40A, PSMD2, FMC1-LUC7L2, RCOR1, NSMCE3, PGAM1, EXOC8, CINP, GTPBP4, RAD51D, SMNDC1, HNRNPC, ELAC2, PCF11, ANKRD20A2P, SGF29, MNAT1, TBCA,
WDHD1, ZNF559, DBF4, RAB6A, AQR, DOLK, MVD, MRPL27, DDX24, XPO5, SUPV3L1, FDPS, PHB2, INCENP, NOP14, RABIF, SENP6, UTP18, EIF3H, ELP2, PTPA, SNRNP40, TTC7A, INTS14, UMPS,
DDX18, CHMP4B, ANKRD49, POLR1B, CCT5, NUP214, COG3, EIF2B1, GET1, RCL1, CHMP5, PRPF3, ENO1, RPL34, CNIH4, EIF3B, DDX59, INTS1, MRPS6, NRBP1, ZNHIT3, SNRNP35, RANGAP1, RBAK-RBAKDN, BRK1,
TUBB, TUT1, RBM17, TTC27, NAPG, EIF4E, PTCD3, SGO1, LSG1, GAPDH, EMC1, ALYREF, CCDC174, CDAN1, EIF5A, PES1, PNPT1, PPP2R1A, RRN3, EMC3, HAUS4, IFITM3, BCLAF1, AARS2, MRPL45,
NRDE2, NOM1, MRPS14, NOL8, CTNNB1, CACTIN, UBE2N, ATP6V1E1, MRPL41, TSEN54, MED6, GRB2, ATP6V1H, SNF8, MBTPS1, TBCC, PSMC2, NAT10, PTCD1, RBBP8, NUP62, NXF1, MRPL12, MRPL13, WNK1,
CFL1, MRPL9, NCAPH, TOE1, MRPL35, MRPS16, VPS18, NOP2, MRPS22, MZT1, NOTCH2NLA, MRPL16, GOSR2, NSA2, E4F1, FARS2, JAZF1, NFYC, POLR3C, TSPYL5, UBE2L3, TRAPPC11, PKMYT1, COPZ1, SDHC,
RPL7L1, MED18, MOCS3, MRPL14, CCNL1, EWSR1, TP53RK, PLK4, TOPBP1, GTF3C6, SUPT16H, TAF7, NPIPA1, U2SURP, DDX11, POLR2H, RPL6, NOL12, VMA12, NR2C2AP, GMPPB, GTF2A1, CENPH, DENR, INTS8,
RPS5, MED4, CDC42, TSEN34, CDCA5, EXOSC1, RNPS1, UQCRC2, CIAPIN1, ESS2, CCT8, MYBBP1A, INTS7, RBBP6, NUP155, MMS19, SINHCAF, MIS12, PSMC1, SART1, RPS7, NCAPD2, MRPS9, NUDC, ACTR8,
WDR24, CUL1, GET3, WARS1, ZBTB35, CAD, KDM8, MAD2L1, EXOC3, PYROXD1, POLR3D, NOB1, STIL, OTOP1, PSMB7, RAD51C, SUPT4H1, KATNB1, TFAM, MLST8, TKT, OSTC, RNF4, VMP1, NELFA,
CEP192, RTCB, HNRNPM, PAICS, HEMK2, PDE4DIP, PPP6C, VPS41, CDC73, TTC4, PWP1, DNAAF10, PPARGC1B, RPL37A, TLN1, ARPC3, HJURP, PLA2G10, ARPC4, SKA3, YY1, PREB, EIF3M, PSMC6, SPDL1,
TERF1, TOP1, NUTF2, MRPS5, CBLL1, DNAJC8, ADSS2, SART3, EEF1B2, MRPL18, MFN2, MRPL55, GOLGA8K, TICAM2, SLC35B1, SCD, ACLY, H2BC13, TRAIP, NUBP1, ARGFX, RFC5, RPTOR, TUBGCP6, CNOT9,
STX5, WDR46, TMSB10, ZC3H11A, MTG2, TTC1, NBPF3, TMEM258, TUBGCP3, TAF5, NOL7, PPIL1, MRPL20, RRP15, TELO2, DDX27, MYO1H, KRTAP4-2, CRLS1, LARS2, POLG2, UBE2I, ALG1, GLE1, TGS1,
MRPS30, NAA35, RPS27, FIP1L1, ING3, INTS13, MTPAP, UTP23, RPL28, GTF3C1, KAT5, IARS2, SCFD1, LAMTOR2, SMARCA4, LARS1, HUS1, CCND1, LINC03124, METTL3, NCKAP1, MCM3, HAUS3, MCMBP, PTBP1,
DCTN2, LSM6, PSMG1, IPO13, DIS3, UQCRFS1, WDR7, PTPMT1, MED9, PLRG1, RIOK2, VMA22, SOD2, HAUS8, FLII, CNOT1, SDHB, FAM32A, STX18, MRPL49, TMED2, EXOSC7, MRPS7, RAD17, CHCHD1,
ATP5F1E, CHTOP, PPIA, MRPS18B, ZNF492, PRORP, COG2, PSMG3, MPHOSPH10, BCAS2, NUP160, TWNK, TFIP11, TSEN2, SMARCE1, PFDN1, ICE1, ANAPC5, CENPT, CCNB1, BRD4, MRPS24, MYBL2, STN1, VPS51,
ZNF574, DHODH, PHAX, ZNF254, TFAP4, PPAT, TADA3, TFB2M, RAD1, TRAPPC5, GTF3C5, ACTR10, TTF2, RAB10, CENPE, CLSPN, EEF2KMT, CCNK, NUP35, NFYB, NOP53, SNRPD3, ABCF1, TUBB8, ARF4,
SEM1, PIK3CA, SUMO2, ZNG1C, ZBTB17, MRPS12, GTF2H1, FBXO5, UBAP1, SRP19, TIMM13, SARS2, SLC2A1, ATP5MF, AGAP5, YJU2B, TBCE, PPP2R3C, MSTO1, ACIN1, INS, MED10, SRCAP, ANAPC1, HNRNPH1,
ACTR1A, EEF1G, PSMG2, COX5B, DAP3, SP2, MRPL53, ERCC3, FDFT1, SRFBP1, GFM1, VPS28, EXOC7, MRPS34, ISG20L2, TBL3, GTF2H2C, ANAPC15, LCE1C, SMC5, IMPDH2, RICTOR, FAM25G, CSTF3, STIMATE-MUSTN1,
INTS10, GFER, SEC16A, BIRC6, LAMTOR4, ADAT2, RPL36AL, RPF2, CCT6A, MEPCE, MIPEP, RPRD1B, TPRKB, BANP, DICER1, UBA5, CDX2, BRCA2, TXNL4B, EIF3F, CENPP, URB2, DOHH, POU5F1B, SUGP1,
NUP54, HIRA, MRPL23, TIMM44, IFITM2, ATP6V1D, DNAJC11, PNN, SDHA, SRP68, XRCC2, BDP1, COP1, MRPS26, UBA3, NUDT4, SYNCRIP, C1QBP, DDX19A, ATP5F1D, HMGCR, WDR48, RCC1L, PFAS, MRPL36,
KLC2, RGP1, BCAR1, RUMY2, BARD1, PSME1, RAC1, ANAPC13, SKIC8, DET1, KRABD5, NFRKB, SLC7A5, MRPL17, UQCRQ, PARS2, NOC2L, MRPL44, MRPL2, MTRNR2L8, CAMLG, FERMT1, TFRC, MRPL50, ARFRP1,
UQCRC1, PPIL4, CSNK1A1, REV3L, BRCA1, 729574, TADA2A, RTRAF, ATRIP, EFR3A, TAF1B, HSPE1-MOB4, DCTN3, SRSF10, ZNG1B, NAA25, RBM33, CCAR1, GTF2E2, RNF20, PPA1, UROD, VARS2, ELOC, COA7,
MYH9, RMI1, COX19, GCN1, ZC3H8, RHEB, DHX9, HNRNPL, WBP4, WBP1, RRP1, CDK2, PTDSS1, NDOR1, MOG, GTF3C4, SLBP, TIMM23, SRSF6, POLD2, UXS1, SRRT, TEDC2, DDX5, PRKRA,
PPP1CB, SLC25A26, MRPS10, CHMP1A, POTEG, MAU2, MRPL28, TIMCC, HMGB1, RANBP2, MRPL54, STAMBP, UQCRH, E2F6, DNM1L, INTS6, SURF6, NUP107, NKAPD1, DDX20, ZFC3H1, EAF1, GTF2F2, UBE2Z, THG1L,
GSTT2B, DHX16, ZNF687, GEMIN7, ZCRB1, POP1, RPUSD3, PAF1, YEATS4, LRPPRC, SARNP, DDX28, COX15, TTK, RBM42, ZC3H18, ATIC, POLR3E, BAP1, COX5A, THAP11, GGTLC2, TUBE1, SFSWAP, PMM2,
COX6C, RARS1, DARS2, ELOA3BP, SLC25A10, SAMM50, PMVK, GJA3, FAF2, PSMD8, PCYT1A, DNM1, EPN3, MRPS27, DNAJA3, TCOF1, IFT70A, OR4F21, TIMM9, NOLC1, ILK, NDUFS5, PDPK1, RMND5A, ZC3H13,
DDX1, FPGS, SETD1A, ZNF253, SREBF1, STX4, AATF, CPSF6, UBE2J2, SKA1, KDM2A, LTV1, CCND2, WDR83, LRRC37A3, DHX36, PRKRIP1, AGAP6, GTF2H3, SPDYE2, ZNG1E, H2AC8, EIF1, RTF1, SLC9B1,
NOL11, CFDP1, GOLGA6L1, HES1, BUD13, PNKP, USP7, MED20, BCCIP, LSM12, RB1CC1, POLE3, AK6, XRCC5, GABPB2, MRPL34, NUP153, NDUFAB1, GABPB1, SNRPB2, PTMA, FTSJ3, VPS29, NBPF15, WDR70,
USP10, FNTA, APC, POLR1F, NCAPG2, SNAPC4, YTHDC1, MEX3A, MRPS18A, LSM4, LENG8, SEC61G, RHOQ, ALG1L1P, EMC7, WTAP, SRF, COQ4, NELFCD, H2AX, PPIH, DNAJA1, H3C13, MRPS18C, SRPRA,
ANKRD36, ZFR, MRPL37, ZW10, BUB1, KRTAP5-7, PIGO, PDCD6, SPATA31A6, MICOS10, LRRC37B, ORC3, NAA20, KIF14, DNAJB11, GTF3C2, HSD17B12, SEC63, TRIM49C, NAGLU, COX17, PPIE, MRPL1, COX11, GRSF1,
KRT10, AKIRIN2, C19orf53, PLGLB2, NPAT, OPA1, SF3B6, MRM3, NDUFB4, SDAD1, ZNF335, ZNF442, HLA-C, DPM2, UBC, LAMTOR3, INTS12, PSMB1, METTL17, RPS21, TSG101, PPIL2, SRP9, TIPRL, NCAPD3,
NDUFAF8, AAMP, GADD45GIP1, H2AC4, ZNF763, POLRMT, SSBP1, BCS1L, VPS33A, PPY, HAX1, GNL3, GABPA, PRRC2A, NUBP2, ZNF816-ZNF321P, RPL17-C18orf32, SEC61B, DIMT1, ATR, H2BC14, COPS2, GAR1, ICE2, TEDC1,
DDX23, DPH2, UBR5, MED21, MED7, UQCR10, DOLPP1, PYM1, RHOF, NDUFB6, NSUN4, SRRM2, CHTF8, HNRNPA1L2, INO80B, TCF7L2, NSL1, RBMXL1, MTERF4, NBPF11, CTR9, PET117, STON1-GTF2A1L, H2BC4, CTBP2,
PIGV, YAE1, QRICH1, ATP5ME, NBAS, TMX2, MST1, FNBP4, LSM11, TSFM, PPP4R2, COG8, BTF3, MRE11, H2AZ1, NDUFA6, TFDP1, KATNA1, COA6, RGMB, TEPSIN, CFD, ABHD11, KCNE2, TIPIN,
KNTC1, MRM2, BRD8, EIF4B, CEP131, GOLGA6A, FSAF1, H2AC12, DDX21, UBQLN4, NCAPH2, NDUFA2, MRPS31, SMARCA5, NUDCD3, CFLAR, SULT1E1, SEPHS1, RFC4, RNF168, MRPL3, SRPRB, SLC35G6, RPIA, DDX39B,
MRPL24, GAK, TYW1B, IGSF3, STXBP3, OR4K1, MTG1, CYB5R4, C9orf78, ATP5F1C, KRT8, LIMS1, MRPS2, ERAL1, DDX6, ARL4D, CDC40, CTC1, NELFE, LCN6, OR11H1, KLHL11, SKP1, MRPS25, RPL41,
COX10, MRPL48, ZFP69B, TMEM97, POLG, PXN, HNRNPR, COG4, ACTR1B, DCPS, NUCLEOLIN, POP4, HSP90B1, FNDC10, INO80, TAS2R10, VPS35, CNP, DRAP1, ACTR3, MRPL32, SSH2, GLRX5, ORC4, PDCD6IP,
ADRM1, ARHGEF5, RPAP3, DPPA2, SAMD4B, CHMP3, SPTSSA, UBE2G2, CEP135, PPRC1, TVP23C, SEC62, GRK2, DCTN1, SIN3A, SYT15, LIN54, SUCO, ATP6V1C1, CHTF18, MRPL46, ELP4, DDX52, RNF8, CTAGE9,
YPEL1, METAP2, NPB, EPOP, UCHL5, DPY19L2, NOS1AP, WDR4, RREB1, SLC25A3, GPI, RNF14, ESRRA, TIMM29, ZSCAN20, IPPK, SLC35B2, DERL2, FBXO11, RANBP1, DPPA5, RAB11A, TACC3, AAAS, H2AC20,
MRPS35, ORC5, LPA, INTS2, POT1, PTK2, TM7SF2, NPM1, BTF3L4, JMJD6, VPS72, PRODH, BTAF1, SRM, UBA52, ADPRS, PRUNE1, MIMS1, ALG12, TAF12, MED31, C1D, METTL1, CCT7, SIGLEC14,
OR3A3, FPGT-TNNI3K, FOXD4L6, ZNF676, WDR25, GLMN, GON4L, STAT5A, HECTD1, HAPLN2, PRDM10, HOXD13, PIK3R4, RNH1, PIGH, FANCF, EXOC5, PDCD7, IQGAP1, NCOA4, RBM15, SPATA13, AURKAIP1, MED28, IRS2,
NUMA1, TIMM22, SLC20A1, TADA1, FRG2, UQCRB, GTF2H2, OR7D4, HSPA13, NUFIP1, POP7, USP8, PSMC4, FTH1, DPY30, PRAMEF6, YPEL5, VPS26A, PUM1, ACACA, ACHE, MKRN1, CDC42SE1, LTB4R2, UTP25,
ELOF1, NUCB1, NDUFAF7, CXXC1, ZCCHC9, SCAND1, UBE2D3, COG1, RADIL, MRPL51, TAF5L, ARHGEF7, CNTNAP1, COQ2, SLAMF9, TAF2, GMNN, DRG1, SLC29A4, HAMP, EDC4, DPM3, GART, RFC1, PHF12,
TRA2B, SMG7, FLOT1, CNN2, LRRC37A2, ORC1, SLC3A2, OR1D2, MTHFD1, ATP5F1B, HMGA1, MRPL22, DLG1, ZNHIT6, MRPL40, ISCA2, TULP1, RINT1, TSSK3, RPS19BP1, UFL1, BHMT2, PALM2AKAP2, TRPM7, PALM,
CERT1, MIOS, NPIPB5, LCN10, SOS1, MAEA, FECH, USP4, FABP5, ANKRD11, TUBA1C, EIF4G1, RNASEH2A, OR5K2, PDE12, NDUFB8, RBM4, MS4A6A, OR2T29, OST4, ATP5PB, HGS, CENPC, STARD7, CPAP,
SKP2, OR2T33, XXYLT1, ATP5F1A, TOR2A, ENSA, USF2, PEF1, THAP12, H2BC6, TAPT1, CFAP97D1, NISCH, QRSL1, EXOC4, WDR33, VPS37A, TRMT10C, ZZZ3, FGF10, RTF2, POC1A, EIF2B5, RFK, ZNF468,
DHX29, NME6, RSRC2, STRIP1, TRMT5, TGIF2-RAB5IF, UNC45A, RNASEH2C, WDR86, ACTR5, VPS36, PNO1, TEFM, PIGX, MRPL47, EPS8L3, PODXL, COX4I1, MED26, CUL3, KCNJ4, GTPBP8, UBE2S, CRACD, EIF3J,
OR2T5, MEN1, ZSWIM7, UBXN4, NDUFAF3, MSL1, NAA30, MAP1LC3B, INTS15, C1orf74, ITGB5, SDHAF2, OR7A17, GTF2F1, OR1E2, EFNA4, SPDYE1, KPNA2, AMD1, MED25, RBX1, ZWINT, EIF3L, EXT2, FAM229A,
CPOX, SPTLC1, PRAMEF5, RAD54L2, KCNK4, UBA6, DPM1, UBE2C, LCN8, KLHL3, GTPBP10, CACNB3, MANF, DNAAF5, H2AC17, CLASRP, LINC02875, BMPR1A, CYFIP1, STUB1, TBP, SCAF4, CDC50A, DPH1, WRAP53,
CORO6, NAF1, NGDN, PLCE1, TRPV3, SNRPA, YBX1, MSRB1, MRPS28, ANLN, TAF1D, MED27, WDR26, AARSD1, EXOC1, GPHRA, ACO2, GPATCH8, FASTKD5, H2AC7, TUSC2, DPH6, CWF19L2, EXOSC9, OR1J1,
SLC38A7, TNNT2, POLE4, WARS2, ACD, SP9, FCGR1BP
